CPC014 PC3 6H-a-275-10.0
Homo sapiens, Enrichr library LINCS L1000 Chem Pert

Set type: genes differentially expressed after treatment with a drug or compound
Resource: https://clue.io/

Up-regulated or higher (43):
ZNF329, C5, ZRSR2, CDC14B, TMEM230, DKFZP434A062, ATP2B2, COPS7B, DTL, ZNF84, ATP6V0A1, HTR5A, ABI2, ZP2, GRK6, ALDH18A1, POLR1HASP, IMPDH1, HLA-DRA, TRAM2, MARS1, ATAD2, PDE4DIP, ZNRF4, PRNP,
ZNF839, ALG12, L1CAM, NEU2, ABR, KBTBD11, APOOL, NRG1, IGHMBP2, NOX4, COPS8, APMAP, ENPP1, PPP1R14B, PTK2B, GYS1, KCNMA1, SMG7-AS1

Down-regulated or lower (19):
GNG11, FOXM1, ESRRA, TUBB6, CENPS, ERAP1, COG7, ASGR1, PPP2R5D, DAG1, CHST3, SPEN, PIK3C2B, ATP6V0A2, AGL, HADHB, AP3S2, AOX1, F11R
